Organism: Homo sapiens
Source: Enrichr library LINCS L1000 Chem Pert
Set type: genes differentially expressed after treatment with a drug or compound
Resource: https://clue.io/

Up-regulated or higher (71):
ABCC5, ACTG1, ADAM22, ADCY2, ADH5, AKR1B1, APOL1, AQP7, ASRGL1, ATN1, ATP2B1, BEGAIN, BRD3OS, CA4, CALCRL, CAPRIN1, CASP1, CCL25, CD44, CDC42EP4, CDH3, CEP76, CLPP, COL4A3, COMMD8,
CROCC, CTNNAL1, CXCR3, CYLD, CYP2W1, DDX47, DNAH9, DRD2, EIF2S2, EVL, FAM149B1, FBXL6, FBXO9, FGFR4, GRID2, GYS1, HADH, HDAC6, ITCH, ITGA4, JPT2, KAT7, KAZN, KHDRBS3, LDB3,
LSM14A, MARS1, MLN, NPEPL1, NPRL3, OR10J1, PIGH, PPP2R5D, PRY, PTK2B, REX1BD, SH3BP5, SLC27A3, SMNDC1, SOX11, TBPL1, WASHC3, ZNF10, ZNF586, ZNF83, ZNF862

Down-regulated or lower (40):
CA12, XPO7, CASKIN2, KDM5B, DLGAP4, CRB1, ASXL2, CASP10, ERAP1, ATG9A, SLC26A1, CAPZA2, USP14, ATP5MG, B3GALT1, KLF3-AS1, ARHGAP28, ACO2, CD40, BDH2, IDE, GGA2, IDUA, OPRM1, CBFA2T2,
TFDP1, CGGBP1, NOTCH1, ITGA2, NAXD, HK3, EP400, DNAI2, ADRA1A, BNC2, CLN5, COCH, AKR1C1, TMT1A, LAMB4

Gene list: CPC019 MCF7 6H-BRD-K28120860-10.0
